Gene set: CPC008 VCAP 24H-BRD-K98173387-10.0
Species: Homo sapiens
Database: Enrichr library LINCS L1000 Chem Pert
Set type: genes differentially expressed after treatment with a drug or compound
Resource: https://clue.io/

Up-regulated or higher (15):
BTF3, BCR, MAGOHB, CTNND1, COG7, PIN1, STK25, ACO2, FN1, FAM20B, RMC1, CHD3, ELK4, DSP, BNC2

Down-regulated or lower (19):
INHBE, ALMS1, NPRL3, ATP9B, ATP2B3, HMBS, NPEPL1, WSB2, PKLR, HACL2, WNT7A, REX1BD, CTSL, OR10J1, ITGA8, REEP4, BRD3OS, LIMCH1, FBXO21
